Organism: Homo sapiens
Source: Enrichr library LINCS L1000 Chem Pert
Set type: genes differentially expressed after treatment with a drug or compound
Resource: https://clue.io/

Up-regulated or higher (103):
- ACBD3 (acyl-CoA binding domain containing 3)
- ADCY9 (adenylate cyclase 9)
- AFF1 (ALF transcription elongation factor 1)
- ASAP3 (ArfGAP with SH3 domain, ankyrin repeat and PH domain 3)
- ASPH (aspartate beta-hydroxylase)
- ATF1 (activating transcription factor 1)
- ATOSB (atos homolog B)
- ATP6V0A1 (ATPase H+ transporting V0 subunit a1)
- B9D2 (B9 domain containing 2)
- BBIP1 (BBSome interacting protein 1)
- BCKDHB (branched chain keto acid dehydrogenase E1 subunit beta)
- BEGAIN (brain enriched guanylate kinase associated)
- BNIP3 (BCL2 interacting protein 3)
- BTN3A2 (butyrophilin subfamily 3 member A2)
- C1orf56 (chromosome 1 open reading frame 56)
- C6orf120 (chromosome 6 open reading frame 120)
- CASP1 (caspase 1)
- CCDC7 (coiled-coil domain containing 7)
- CD164 (CD164 molecule)
- CDO1 (cysteine dioxygenase type 1)
- CIB2 (calcium and integrin binding family member 2)
- CNOT3 (CCR4-NOT transcription complex subunit 3)
- CNOT8 (CCR4-NOT transcription complex subunit 8)
- COCH (cochlin)
- COL4A3 (collagen type IV alpha 3 chain)
- DLEC1 (DLEC1 cilia and flagella associated protein)
- DOCK2 (dedicator of cytokinesis 2)
- DOCK6 (dedicator of cytokinesis 6)
- DTX2 (deltex E3 ubiquitin ligase 2)
- EID1 (EP300 interacting inhibitor of differentiation 1)
- FGF14 (fibroblast growth factor 14)
- HMOX1 (heme oxygenase 1)
- HNRNPH3 (heterogeneous nuclear ribonucleoprotein H3)
- HNRNPL (heterogeneous nuclear ribonucleoprotein L)
- HSPA1L (heat shock protein family A (Hsp70) member 1 like)
- HUNK (hormonally up-regulated Neu-associated kinase)
- ID3 (inhibitor of DNA binding 3)
- ID4 (inhibitor of DNA binding 4)
- IDS (iduronate 2-sulfatase)
- IER3IP1 (immediate early response 3 interacting protein 1)
- IFI44L (interferon induced protein 44 like)
- IFNW1 (interferon omega 1)
- IGF2R (insulin like growth factor 2 receptor)
- IGFALS (insulin like growth factor binding protein acid labile subunit)
- IGSF3 (immunoglobulin superfamily member 3)
- IL22RA1 (interleukin 22 receptor subunit alpha 1)
- IQGAP1 (IQ motif containing GTPase activating protein 1)
- ITGA4 (integrin subunit alpha 4)
- ITGB4 (integrin subunit beta 4)
- ITIH4 (inter-alpha-trypsin inhibitor heavy chain 4)
- JAKMIP2 (janus kinase and microtubule interacting protein 2)
- KCNQ1 (potassium voltage-gated channel subfamily Q member 1)
- KIF22 (kinesin family member 22)
- KLHL9 (kelch like family member 9)
- KLK13 (kallikrein related peptidase 13)
- L1CAM (L1 cell adhesion molecule)
- LAMB4 (laminin subunit beta 4)
- LAMP2 (lysosome associated membrane protein 2)
- LGR4 (leucine rich repeat containing G protein-coupled receptor 4)
- LPCAT4 (lysophosphatidylcholine acyltransferase 4)
- MACO1 (macoilin 1)
- ME2 (malic enzyme 2)
- MX2 (MX dynamin like GTPase 2)
- NEUROD6 (neuronal differentiation 6)
- NPHP4 (nephrocystin 4)
- NPHS1 (NPHS1 adhesion molecule, nephrin)
- NR3C1 (nuclear receptor subfamily 3 group C member 1)
- NR4A2 (nuclear receptor subfamily 4 group A member 2)
- NR4A3 (nuclear receptor subfamily 4 group A member 3)
- NRP1 (neuropilin 1)
- NRXN3 (neurexin 3)
- NSUN6 (NOP2/Sun RNA methyltransferase 6)
- NTRK2 (neurotrophic receptor tyrosine kinase 2)
- OPRM1 (opioid receptor mu 1)
- PHC1 (polyhomeotic homolog 1)
- PPIA (peptidylprolyl isomerase A)
- PRDM4 (PR/SET domain 4)
- PRPSAP2 (phosphoribosyl pyrophosphate synthetase associated protein 2)
- PRR14 (proline rich 14)
- PRR16 (proline rich 16)
- PTMA (prothymosin alpha)
- RADX (RPA1 related single stranded DNA binding protein, X-linked)
- RETSAT (retinol saturase)
- RREB1 (ras responsive element binding protein 1)
- SEC63 (SEC63 protein translocation regulator)
- SHTN1 (shootin 1)
- SLC1A4 (solute carrier family 1 member 4)
- SLC26A1 (solute carrier family 26 member 1)
- SYNRG (synergin gamma)
- TAF1D (TATA-box binding protein associated factor, RNA polymerase I subunit D)
- TAFAZZIN (tafazzin, phospholipid-lysophospholipid transacylase)
- TBX10 (T-box transcription factor 10)
- TCF3 (transcription factor 3)
- TCFL5 (transcription factor like 5)
- TMEM161A (transmembrane protein 161A)
- TMT1A (thiol methyltransferase 1A)
- TRPM3 (transient receptor potential cation channel subfamily M member 3)
- YIPF1 (Yip1 domain family member 1)
- ZBTB24 (zinc finger and BTB domain containing 24)
- ZNF787 (zinc finger protein 787)
- ZNHIT3 (zinc finger HIT-type containing 3)
- ZNHIT6 (zinc finger HIT-type containing 6)
- ZSCAN2 (zinc finger and SCAN domain containing 2)

Down-regulated or lower (172):
A1CF, AASS, ABCA1, ABCF1, ABLIM1, ACAP1, ADAM11, ADAM23, ADCY10, ADH5, AGPS, AGRP, AHR, AIMP2, AKAP13, AKT3, ALOX12, AMACR, AMDHD2, ANGPTL2, ANKRD10, ANKRD36BP2, ANPEP, ANXA5, AOC4P,
APOO, AQP1, AQP4, ARHGAP12, ARHGAP25, ARHGEF3, ARID5B, ARIH2, ARL4D, ART1, ASMTL-AS1, ATP2C1, AUH, B3GALT1, BHLHE40, BLNK, BLOC1S1, BTG3, C11orf71, C3, CALCRL, CALM1, CALML4, CALU, CAMK1G,
CARMIL1, CASKIN2, CASP3, CCL5, CCN2, CCND3, CCR9, CCT8, CD163, CD59, CD6, CD63, CDC42BPA, CDKN1C, CENPI, CGGBP1, CHD3, CHI3L1, CHIC2, CIAO3, CLN3, CNP, COL10A1, COL9A2, CSNK2A1,
CTRL, CYP27B1, CYP7B1, CYRIA, DAG1, DAP, DCLK2, DDX19A, DEPDC5, DIRAS3, DLEC1, DNAJA3, DNALI1, EDNRB, EED, EGFR, EIF1AX, ELAC1, ELAC2, ELAVL1, ELK4, EPB41L2, ERAP1, EXOC3, FAM174B,
FDFT1, FFAR3, FKBP4, FMO2, FN1, FOXA2, FTCD, GABRA4, GALNT2, GALNT7, GCAT, GGTLC2, GHITM, GNA11, GPR37, GTF2E2, HADH, HAND2, HDGFL3, HESX1, HLF, HNRNPD, HSF1, HTATSF1, IGHM,
IL6, JADE2, JMJD6, KAT6A, KHDC4, KIF14, KLHL21, LIPA, MAPKAPK2, METRN, MROH7, NNT, NOP16, NOSIP, NPC1, NREP, NUP93, OSGIN1, OXA1L, PAXBP1, PCM1, PHGDH, PLSCR3, PRCP, PSMD2,
PSPH, PTK2B, PTPRF, RAC2, RFX5, RHOV, SESN1, SFN, SH3BP5, SLC25A14, SMNDC1, SORBS3, SQOR, STAT5B, TASOR2, TMCO1, TMEM97, TSR3, UBR7, USP14, XBP1, ZNF586

Gene list: CPC011 A549 6H-triptolide-10.0
